# SYK DRUGINHIBITION HUMAN GSE43510 SAMPLE 2062

Organism: Homo sapiens
Source: KEA3, kinase perturbations GEO library
Content: genes that change after a single kinase is perturbed (GEO study)

Genes (279):
ABCA6, ABRACL, ADGRD1, ADM, AICDA, AIM2, AKAP19, AP1S3, ASS1, BACH2, BATF, BCAR3, BCL2, BCL2A1, BCL6, BID, BLNK, BTBD19, BYSL, C12orf75, CA2, CALML4, CAV1, CCDC110, CCDC86,
CCL4, CCM2, CCNE2, CD1C, CD22, CD40, CD48, CD83, CECR7, CENPB, CLCN4, CLEC2D, CLECL1, CLPTM1L, CPEB4, CPNE5, CREM, CSF2RB, CYB561A3, DEPTOR, DHRS11, DHX37, DLEU1, DMRT2, DSCC1,
DUSP2, DUSP5, EAF2, EGR1, EGR2, EGR3, EIF2AK3, ENDOD1, ERF, EVI2A, EVI2B, FAM167A-AS1, FAM81A, FBP1, FBXL6, FCMR, FCRLA, FHIT, FJX1, FRK, FUOM, FUT8, GALNT2, GAS2, GASK1B,
GCNT2, GCSAM, GLYATL2, GMDS, GNPDA1, GP1BB, GPATCH11, GPM6A, GRAP, GUCA1A, HDAC9, HERPUD1, HHEX, HLA-DOB, HLA-DRB1, HLA-DRB6, HPDL, HS3ST3A1, ICAM1, ICAM2, IFNLR1, IKZF3, IL12A, IPO4, IRAG2,
ITGA4, ITGAL, JAML, JAZF1, JCHAIN, JMJD4, KBTBD8, KCNN3, KLF10, KLF2, KMO, LAPTM5, LBX1, LINC02909, LIPG, LOXL2, LRP8, LRRK1, LTA, LYPD6B, LYPLA2, MAFF, MAP3K8, METTL1, MFSD2A,
MGLL, MIR155HG, MIR29C, MIR3667HG, MMD, MPEG1, MPV17L2, MRPS12, MRTO4, MS4A1, MTHFD1L, MTHFD2, MYBBP1A, MYL2, MYO1E, MYO1G, NAPSA, NAPSB, NEK6, NFKBID, NFKBIE, NLE1, NLN, NOP16, NR1H2,
OR7E12P, P2RY8, PAK1IP1, PCDHB18P, PDLIM3, PDZD2, PDZRN4, PELI1, PHACTR1, PHF19, PIR, PLEK, PLK3, PNMA8A, PNOC, POU5F1P4, PPIF, PPP3CC, PRKAR2B, PRKCD, PRR3, PSAT1, PSMA5, PTPN2, PTPN6,
PTPRCAP, PYCR1, PYGO1, QPCTL, RAB34, RALGPS2, RAP1A, RELB, RGCC, RGS13, RGS16, RHEX, RHOQ, RILPL2, RNF144B, RPL12, RPL37A, RPL7, RRAS2, RRP15, RRP7A, RRP9, RRS1, SDF2L1, SEC24D,
SEC62, SEL1L3, SELL, SEMA4A, SEMA4D, SERPIND1, SETBP1, SGIP1, SGPP2, SH3BP5, SHOC2, SIGMAR1, SIX2, SLA, SLAMF6, SLC15A4, SLC16A6, SLC38A5, SLX9, SMIM14, SNHG12, SNHG15, SNORD50A, SNORD81, SPCS3,
SRM, SRMS, STEAP1, STK17B, STRBP, SULF2, SWAP70, SYBU, SYNGR2, TASL, TCF15, TERT, TFEC, TGFB1, TICAM1, TIMM10, TLE1, TLR10, TLR7, TMC8, TMCC3, TMEM138, TMEM150A, TMEM177, TMEM200A,
TMEM255A, TMEM33, TNF, TNFAIP3, TNFRSF17, TNS3, TOX, TSR1, TUBA3C, TUBG1, TUT7, UBE2J1, UBE2M, UBXN8, UNC13C, UTP14A, UTP25, WDR77, WNT7B, WWC3, XYLT1, ZBTB32, ZNF296, ZNF385B, ZNF628,
ZNF749, ZNF814, ZNRD2, ZPBP2
